# Tolterodine

Organism: Homo sapiens
Source: Enrichr library LINCS L1000 Chem Pert Consensus Sigs
Set type: genes differentially expressed after treatment with a drug or compound
Resource: https://maayanlab.cloud/sigcom-lincs/#/Download

Up-regulated or higher (244):
AADAC, ABCC3, ABCC4, ABHD14A, ABHD2, ACAN, ACAT1, ADAMTS3, ADGRF5, ADRA2A, AGTR1, ALCAM, ALOX15B, ANGPT1, ANO3, AQP3, ARHGAP15, ARHGAP17, ARHGAP29, ARHGAP4, ARPP21, ATP8A1, BCAM, BEX3, BPHL,
C7, CANT1, CAPN2, CAST, CCL19, CCL21, CCN1, CCN3, CCNB2, CCNI, CD320, CD55, CDC45, CDH11, CDH6, CDSN, CEMIP, CHAC1, CHGB, CLDN3, CLGN, CLIC5, CNTNAP2, COCH, COL11A1,
COL15A1, COL4A3, COMP, CPA4, CTH, CTNNAL1, CXCL13, CYBRD1, CYP1B1, CYP51A1, DCLK1, DCN, DEGS1, DHFR, DHRS7, DHX32, DKK3, DMBT1, DMTF1, DNAJC1, EAPP, EDIL3, EDN1, EDNRA, EGR3,
EIF5A, EML1, EPPK1, FADS2, FILIP1L, FLG, FLRT2, FNTA, FRZB, FZD2, FZD6, G3BP1, GLS, GMPR, GNAI1, GNAS, GNG11, GPATCH8, GPR88, GPRC5D, GSTT1, GSTZ1, HACL2, HDGFL3, HEATR1,
HLA-DQA1, HNRNPL, HOXA10, HOXC6, HOXD1, HP1BP3, HPCA, HSD17B7, HSP90AA1, IFI27, IFI6, IFRD2, IGHMBP2, IKZF1, IP6K2, ITGB1, KCNE4, KDM5D, KIF14, KLK2, KLK3, KLK5, L1CAM, LACTB2, LAMP5,
LANCL1, LDOC1, LGR4, LHFPL6, LRRC15, LYPD1, MAGI2, MAP2, MAP7, MARCKSL1, MBOAT7, MCCC2, MCOLN1, MEF2C, MEIS2, MUC16, NEFH, NGF, NGFR, NID1, NID2, NKX3-1, NNAT, NOSIP, NPEPL1,
NPRL2, NPTX2, NPY, NPY1R, NR2F1, NSF, NVL, OAS1, ODC1, OGT, OSBPL10, OXTR, P3H2, P4HTM, PALMD, PBX3, PCDH9, PCMTD2, PCP4, PDE10A, PDGFD, PDGFRB, PDZD2, PENK, PGRMC2,
PHTF2, PIEZO2, PLK2, PLPP1, PNOC, POGLUT2, PPP1R13B, PPP2R5C, PPP3CA, PRDX4, PRMT1, PRUNE2, PTPRK, PUF60, RALGAPA1, RGS4, RGS5, RNF43, RPN2, RPS5, RTN1, RTN2, SARAF, SCG2, SFTPC,
SGMS1, SH3YL1, SLC12A2, SLC38A10, SLC7A11, SLCO1B3, SMAD6, SNAI2, SOX11, SPARC, SPOCK1, SPOCK2, SRPK3, ST6GALNAC5, STAR, STT3A, SUPV3L1, TAC1, TARP, TBC1D9B, TCF4, TDO2, TENM3, TFPI2, TGFBI,
THBS1, THBS2, TIMP1, TLE1, TM7SF2, TM9SF3, TMC5, TMEM259, TSEN2, TSPAN15, TSPAN8, TTLL7, TUBB2B, U2AF1, UBB, UBE2J1, UCHL1, VCAM1, WFDC1

Down-regulated or lower (248):
ABAT, ABLIM1, ACTN1, ADM, AGT, AK4, AKR1B10, AKR1C3, ALDH2, ALOX5AP, ANO1, ANXA3, AQP1, ARF3, ARHGDIB, ASRGL1, BBOX1, CA12, CA2, CALM3, CAMK2G, CAPG, CAPZB, CAV1, CD163,
CD44, CD58, CD74, CDC20, CDCA4, CEBPB, CFD, CHI3L2, CHPT1, CIB1, CLEC5A, CLNS1A, CNOT4, COG2, COL6A1, COPS7A, CORO1C, COX6B1, COX7A1, CPA3, CRABP2, CRKL, CRYBG1, CSRP2, CST3,
CSTA, CXCL5, CXCL6, CXCL8, CYBA, DCPH1, DSG3, DUOX2, DUSP3, EDN3, EFHD2, EMP1, ENO2, ENTPD1, ERP29, ESR1, EZR, FABP4, FADD, FAM107A, FBXO11, FCER1G, FCGBP, FERMT1, FGFR3,
FHL1, FPR1, FSCN1, FXYD3, FXYD5, GABRP, GFPT2, GLIPR1, GLUL, GSTM3, HCLS1, HDAC4, HK2, HMG20B, HSPA1A, ID3, IGFBP2, IGFBP4, IL17RB, IL1R2, IL1RN, IMPA2, IRS1, ITGA5, ITGA6,
ITPKB, KCNJ15, KCNMB1, KCNN3, KCTD12, KRT13, KRT14, KRT15, KRT17, KRT19, KRT5, LAPTM5, LPAR6, LPXN, LTF, LY6D, LY6H, LY96, LYZ, MAOB, MAP4K4, MAPKAPK5, MCL1, MECOM, METRN,
MFAP2, MGAT4A, MGLL, MGP, MKNK1, MMP12, MMP7, MREG, MRPS16, MS4A4A, MSRB1, MSX1, MT1E, MT1F, MT1G, MT1H, MT1X, NACC2, NCAN, NCF2, NDRG2, NHERF1, NME4, NRIP3, NRN1,
NYNRIN, OXA1L, PAK1, PDLIM4, PDZK1, PDZK1IP1, PEA15, PGGHG, PHLDA1, PI3, PITX1, PLAC8, PLBD1, PLCB1, PLIN2, PLPP3, PLTP, PLXNC1, PRKCQ, PROM1, PWP1, PXDN, PYCARD, RAD23B, RASGRP1,
RASSF2, RBBP8, RBP1, RCAN1, RFC5, RGCC, RGS10, RGS2, RHOB, RIMS3, S100A8, S100A9, S100P, SAMSN1, SCGB2A1, SERPINA1, SERPINA3, SERPINB1, SERPINB3, SERPINB4, SERPINB5, SERPINF1, SERPING1, SFRP1, SHANK2,
SIRPA, SLA, SLC24A3, SLC2A10, SLC2A5, SLC39A8, SLC7A7, SLPI, SOCS2, SOD2, SPARCL1, SPINT2, SPRR1B, SPRR3, SRGN, STC1, STXBP2, SULT1C2, TACSTD2, TAF10, TBC1D1, TCF7L2, TCN1, TF, TFF1,
TGFBR2, THEMIS2, TMPRSS3, TNFAIP3, TNFRSF21, TOB1, TRH, TRPS1, TSPAN5, TYROBP, UBQLN2, UCP2, VAMP8, VAV3, VPS28, VSIG4, VSNL1, VTCN1, WFDC2, ZBTB18, ZEB1, ZNF423, ZYX
